Organism: Homo sapiens
Source: Harmonizome dataset NIBR DRUG-seq U2OS MoA Box Gene Expression Profiles
Set type: drug perturbation
Association: gene-drug perturbation associations by differential expression of gene following drug perturbation
Measurement: gene expression by RNA-seq

Increased expression (6):
- RPS11 (ribosomal protein S11)
- EIF6 (eukaryotic translation initiation factor 6)
- RNF223 (ring finger protein 223)
- NOL4 (nucleolar protein 4)
- URGCP-MRPS24 (URGCP-MRPS24 readthrough)
- NPY1R (neuropeptide Y receptor Y1)

Decreased expression (64):
DGKD, FAF1, MRPS27, NAGA, ZMYND19, ZNRF1, EVL, SMC1A, AMZ2, RAD51D, FOXD1, ACKR3, CTDSP2, SGSM3, STAT3, C8orf88, NFKB1, NCOA3, TMEM177, GNPNAT1, CLIP3, SPPL3, ZKSCAN2, UBE2E2, SMIM44,
FOXJ2, UBE2D3, MAPK14, TEX10, RAB5IF, DAGLB, KLHL2, SRXN1, MRPL20, SHB, HIPK2, COLGALT1, SARAF, MED27, P3H3, SFXN5, LMAN2L, PIGO, MBD5, TMEM41A, NDST2, GATB, AXIN1, OSBPL2, BTRC,
CD276, TELO2, NUBPL, TMEM54, MAGEA3, PPP3R1, HMGXB3, MRPL47, NRAS, RFTN1, RANGRF, SEC14L2, RASGRF1, PSME4

Set: AA-01-JO26_0.01uM
Dose=0.01uM, Purine-Nucleoside Phosphorylase Inhibitors targeting PNP (Novartis, 3035609)
Link: https://pubchem.ncbi.nlm.nih.gov/compound/3035609
